Organism: Homo sapiens
Source: Harmonizome dataset LINCS L1000 CMAP CRISPR Knockout Consensus Signatures
Set type: gene perturbation
Association: gene-gene associations by differential expression of gene A following perturbation of gene B
Measurement: gene expression by L1000 assay

Increased expression (249):
PUF60, GRB7, KRT7, NNMT, CLU, TCIM, PRKCA, MEIS1, SPON1, HEY1, PRSS21, CAMK2N1, LINC00623, TNC, EMX2, SCGB1A1, COPS7A, GPM6A, NEBL, DNAJC12, AQP1, SLC34A2, MUC16, SCGB2A1, AQP3,
NPIPB3, GALNT14, MMP10, RPS4Y1, ZW10, PAPSS2, TACSTD2, BLTP2, SRGN, GNAS, SPOCK2, BHLHE41, DEFB1, ADAM28, CDH6, L1CAM, BBOX1, MMP7, CXADR, SLC15A2, MT2A, PMP2, PODXL, CHGB, PFKP,
PLK1, GABRP, RIPK4, FCGBP, AHNAK2, KRT17, MT1H, MT1G, HOXB2, EIF1AY, CD40, TMEM100, MT1X, COL4A6, PRAME, CYP4B1, TUBB2A, ANOS1, KLK7, GUSBP3, ODC1, PTPRK, CPS1, MT1HL1, TGFBR2,
PCSK1, WT1, CXCL6, CRABP2, GDI2, TEX10, ID3, LAMP5, SLPI, RPL10, TRIM29, LCP1, VCAM1, DOCK4, ALDH3B2, FKBP4, WWC1, TUBA1A, ALCAM, SLC43A3, IFI16, IMPDH2, SYNM, TPM2, NXT2,
C3, CX3CR1, GFAP, LIG1, CEMIP, PEA15, TFAP2C, PRG2, PDLIM1, IGFBP2, FOLR1, HSP90B2P, BAALC, AXL, APEX1, SIK1, EEF1D, RPP40, TSC22D1, SLC25A37, NVL, ORC1, TBC1D8, CXCL5, SCEL,
SLC2A5, GRIA1, PGAP3, FJX1, ARNT2, TNFRSF1A, KDM5D, PSMD3, XPO7, UBE2J1, HOXB7, PITX3, GPM6B, CX3CL1, LAPTM4B, ITGA3, CST6, YBX3, LRRC37A3, CELSR1, MAP7, KCNN4, TRMT2B, BAG1, CASP2,
RGS10, BTG3, KLK5, SCGB2A2, ITGB8, TFPI, PTBP2, PLP1, CD59, DOK5, SELENOP, LYPD1, FABP7, CNPY3, KRT5, LASP1, KRT13, PTDSS1, PRMT1, COL4A5, MT1F, NME1, CENPE, DLST, IVNS1ABP,
SPR, DNAJC6, BLVRB, MLPH, PARVA, SOX9, MED22, OLIG2, PDE4B, FOXG1, INSM1, CHD1L, NHP2, RHOA, CSTA, RCAN1, AQP4, SLC1A1, KRT81, ENO2, ZBED2, CD1E, PWP1, CALML5, CAPNS1,
PBX1, NPAS2, ASCL1, ADGRG6, CETN2, NETO2, DYRK4, SLC75A1, AGO2, PRTN3, MAGEA3, RNASE2, GRHPR, GYPC, AP1S1, MXI1, SPRED2, NPR3, GRIA2, SERPINA3, CNR1, IGFBP4, TBCB, SERPINB6, KRT15,
CLIC5, EPS8L1, KRT19, ZYX, UCK2, GYPA, RHOC, NEDD9, ESR1, ID4, KHDRBS3, KLK8, LMO2, HMG20B, FLNA, YBX1, S100A14, AK2, PPP3CA, FBL, SLC1A5, AHCY, MAL, DDX3Y

Decreased expression (250):
G0S2, DNAJB6, CEACAM6, LSM5, LYZ, POSTN, PRKAR2B, IGFBP5, STC2, SPINK1, ZNF423, SCD, CCL8, PLBD1, PLAAT4, ABAT, CCP110, RBM47, FBLN1, ALDH2, ZBTB18, ZNF91, ANK2, FUCA1, FGL2,
UGDH, DEPTOR, CXCL9, TSPYL5, PTGER3, GOLM1, ABHD3, GLS, CAB39, IFI30, CD320, TSPAN8, S100P, AKR1C3, KLHL9, STK39, CPM, SFRP4, EPHX1, CD52, LEF1, RNF6, SEMA3C, SUCLA2, ELOVL5,
PLAAT3, IQGAP2, PLS1, SLC19A2, COL5A2, CHAC1, PHACTR2, GSTM3, LGR5, IRS1, ELN, ANXA4, PPARG, CAPN2, HLA-DQA1, PEG3, DACT1, XIC, OLFM4, IL32, TGOLN2, H1-0, ISG15, TYMP, PCDH17,
PSD3, GLUL, TPD52, PARM1, RARRES2, ALDH1A1, IARS2, PRSS3, AZGP1, GPX2, HCP5, AVL9, ASPN, PLIN1, TMED5, CYFIP2, THBS4, TBC1D31, SERPINF1, SLC16A1, COL15A1, KLF2, RGL1, DDR2, STEAP1,
CCDC92, TBC1D9, SERINC5, ADCY9, DLG1, PDPK1, NMRK1, HIC2, UGP2, AGR2, SLC46A3, CISH, SLC35E3, PHYH, BTG2, GZMA, BAG2, GDPD3, CRISPLD2, RNF19B, TAGLN, S100A4, PPIC, ATP8A1, SC5D,
ODR4, PRSS8, RCBTB2, MPP1, PEX11A, CHST12, CLGN, PLN, RNF13, PKP2, NIBAN1, CD46, GNAQ, COMP, SLC7A8, CDKN1A, LYPLA1, F13A1, ENPP4, PLOD2, SOCS1, IFITM1, HERPUD1, PTGIS, BCL2L2,
COL14A1, HSDL2, IL7R, DHDDS, HACD3, CD38, POLR1D, LGALS3BP, UAP1, EFNB2, CASP3, PDZRN3, NCOA2, CCL4, CBX3, RXYLT1, HEPH, PHLDA1, ATP6V1G1, EMP3, SNX10, AUH, FNDC3A, AMD1, FBXL5,
AHCYL2, MGP, ENAH, CILP, OSBPL1A, DUSP5, RAB8A, RAD21, CAMP, CLEC7A, PTPRD, DMXL2, CHSY1, SKP2, SMAD7, GGH, COL11A1, SMPDL3A, SLC31A2, COL1A2, ITGAM, TMEM70, MFAP5, TMBIM1, CHN2,
KCNJ2, NUPR1, TMC5, COL3A1, LGALS2, CYCS, KLHL3, MINK1, CDK8, TUBA4A, GDE1, ITM2A, ANK3, TIMP1, XAF1, MKNK2, CTSH, PLSCR1, NUP50, JUND, DCPH1, LRP1, ARMC1, RASGRP1, PFKFB2,
MET, GPC3, RGS16, CAAP1, TMEM135, RAP2B, CTSK, TSC22D2, ABCA2, PFDN4, ENC1, SMYD2, TMT1A, SERP1, SERINC1, UBB, OAS1, HLA-DPA1, TMEM106B, CFB, ADCY1, LPAR6, AGA, CDO1, RBFOX1

Set: TAF1L
TAF1 RNA polymerase II, TATA box binding protein (TBP)-associated factor, 210kDa-like. This locus is intronless, and apparently arose in the primate lineage from retrotransposition of the transcript from the multi-exon TAF1 locus on the X chromosome. The gene is expressed in male germ cells, and the product has been shown to function interchangeably with the TAF1 product. [provided by RefSeq, Aug 2009] (NCBI Entrez Gene Database, 138474)
Link: https://ncbi.nlm.nih.gov/gene/138474
